COG2
Homo sapiens, Harmonizome dataset LINCS L1000 CMAP CRISPR Knockout Consensus Signatures

component of oligomeric golgi complex 2. This gene encodes a subunit of the conserved oligomeric Golgi complex that is required for maintaining normal structure and activity of the Golgi complex. The encoded protein specifically interacts with the USO1 vesicle docking protein and may be necessary for normal Golgi ribbon formation and trafficking of Golgi enzymes. Mutations of this gene are associated with abnormal glycosylation within the Golgi apparatus. Alternative splicing results in multiple transcript variants.[provided by RefSeq, Feb 2009] (NCBI Entrez Gene Database, 22796)

Link: https://ncbi.nlm.nih.gov/gene/22796
Set type: gene perturbation
Association: gene-gene associations by differential expression of gene A following perturbation of gene B
Measurement: gene expression by L1000 assay

Increased expression (250):
CHAC1 HSPB1 ISG15 IFI27 COL15A1 HSPA1A XIC CXCL8 HERPUD1 MIR22HG HSPB8 IFIT1 BST2 MBOAT7 SST KLF6 ATF3 DHRS2 MX1 CDKN1A GOLGA8A LUM OAS1 PLK2 IGF2BP3
HMOX1 GULP1 SPATS2L FABP4 TENT5A ASS1 CD55 LRRFIP1 IFI6 SLC7A11 TNFRSF10B RHOBTB3 TFRC DDX21 NR4A2 CYP4B1 MKNK2 ZBTB35 TSC22D2 DKK1 EGFL6 MX2 CFD PODXL DOCK9
KRT7 IFIT3 HSPA6 RND3 GPRC5A MAN2A1 ATP6V1D TNNC1 SERINC1 ZNF281 RBMS1 IL32 LSM5 S100A7 SLC38A2 SPINK1 OAS3 NEAT1 MCM2 L1CAM NFKBIA PLXNC1 CCNA2 IL6 SLC38A1
IER5 MMP11 ELF1 CLEC2B IFI44L PEG10 MECOM LAMA2 SPON2 INSR IFI44 AQP3 PMAIP1 ASNS KDM6A CARMIL1 MTUS1 AMOTL2 RABGGTB MAFG RSAD2 ITGA6 SNAI2 RRS1 SLC35G2
TNS3 DDX3X TAX1BP1 MYC F13A1 TPM4 EDNRB HPGD EIF2S3 TXN TFPI2 MLLT10 ABHD3 SERPINB4 SPRR3 XAF1 MGLL IRS1 OLFML2A AP1S2 ATP6V1G1 SNAP23 F2RL1 RTN2 DUSP5
TIPARP PPP1R15A EMP1 SAMD9 LOC105375355 STC1 CD36 EEF1A2 KRT17 HSPE1 GJA1 STX16 KPNB1 PPARG S100A10 AKR1B10 DIO2 PLEKHA5 ANXA5 KDM3A RAB11FIP1 GRB10 RASA4 DCN DST
PDGFRL ASPN ADGRG2 SLC30A1 POLDIP2 FNDC3B KLHL41 AMDHD2 RNF6 ACTA1 TMEM70 SERPINH1 SGK1 ADAM10 DUSP4 VCL NPC1 IGF1R RAB9A LHFPL2 MBNL2 MMP2 CXCL2 PCSK5 MSX1
P4HA2 RSRC2 ITIH5 GTPBP2 FOSB LIMS1 SERPINB5 KCNK1 SCAF11 TM4SF1 AACS HOXB7 DNAJA1 AKAP17A IL6R DNAJA3 SEMA3B COL5A2 UFM1 RBM26 SIK1 OXA1L THBS4 MID1IP1 RGS5
TNFAIP2 TUFT1 LAMA3 SNX7 USP9X GINS4 CTSH GPR87 SLC6A14 IFI16 MBL2 UBA6 PSCA HMBOX1 GUSBP3 SOX4 PLS3 STXBP2 UBE2B MAP4K4 C3orf52 STAM POSTN CTSA MOB4
HOMER1 LMO2 PKD1P1 ASAP1 KDSR MITF RAB1A OASL DDIT3 RELB SLC31A2 OAS2 HSPH1 RIGI MYBPC1 ST3GAL1 OGT ATP6V1C1 PNN SRP14 SCD5 CD99 CTTN NRCAM ATP2B1

Decreased expression (249):
LTF, CHI3L1, RPS4Y1, DLK1, MMP9, EIF1AY, CDC20, CEACAM8, OLFM4, FGFR3, SIRT3, DEFA4, CYP1B1, IGFBP5, DCXR, PRKCA, BPI, KRT15, ADO, MYB, BBOX1, PRG2, IGFBP2, ZFP36L2, BAMBI,
BIRC5, CST7, HTRA1, IGLL1, SORBS2, CRYM, ENPP4, PRUNE2, S100A8, VCAM1, SNCA, CIAO3, IDH2, SERPINA1, RARRES1, TXNIP, DIPK1A, ARHGAP22, GCA, LEPR, TPSAB1, CHKB, TRMT5, HOXC10, SLC3A1,
GSAP, TUBA1A, PCNA, POLR2L, APMAP, TARP, PRTN3, CLC, VTCN1, CP, ARG1, RPIA, PYGB, CD8A, FASN, FCN1, CD9, XCL1, MCM6, RPA2, KDM5D, SCRG1, YKT6, S100A9, ADD3,
KLRK1, IL17RB, GINS2, HBD, FBXO3, CYFIP2, SAMSN1, CSTA, HMGB3, SERPINE2, ACSM3, KIF20A, SLC26A2, SLC5A6, RAB40B, ACAT2, RPA3, ALDH3A2, CD44, RAB13, SRC, PGLYRP1, SMTN, AOC1, SOX9,
BPGM, AMACR, ENG, DNASE1L3, PADI2, CDK14, ALDH4A1, H2AX, PTTG1, SPOCK1, ST6GAL1, NPY, COG2, CD38, DIRAS3, MMP8, MMP7, PFKL, OGFOD3, RHOB, ID4, NT5DC2, DHCR7, LEFTY1, CTSK,
ASCL1, GZMK, CCNB2, GABRP, SLC6A12, EPAS1, CCL5, XYLT1, IL7, MAGED1, H2AC25, SLC37A4, KLRD1, FOXG1, CD48, PTPRD, SDHAF3, NOVA1, HMMR, F12, SLCO4C1, PLAAT4, FLOT2, FAM171A1, RNF43,
IL7R, NTS, CAPN1, CHST2, CRYBG1, CLEC5A, A2M, DEGS1, TCEAL1, CD177, SLC44A4, LBR, MYBL1, NME4, BCR, IL18RAP, PER3, ARL3, MSMB, CCDC85B, RSAD1, ZNF274, TECR, CAMP, HADHA,
HMGN2, NQO1, CXCL12, COA3, KIF1B, CCL4, COL4A3, MAP7, CD81, FABP1, CDC42EP3, CCL19, CA9, IPO13, MS4A3, ZDHHC4, HMGB2, AUTS2, CA12, THYN1, ELOVL6, CYBRD1, FGGY, EFEMP1, TRAPPC3,
FXYD2, IGSF6, CYP4F3, CYP4A11, SLC27A2, STAT4, DLEU1, RUVBL2, RRBP1, NOP53, AKR7A2, CDCA4, DDX3Y, NFASC, FAM234B, ADH1C, DCK, CLMN, HMGCR, PAFAH1B3, MSRA, ADAMDEC1, IFT46, FGFR4, PLPPR1,
KLRB1, TTC38, GBA3, PLPP3, TMEM106C, DPEP1, DLGAP5, DCUN1D4, CEBPD, SORL1, NUDT11, SLC27A5, PITPNC1, GPX3, HMGN4, TRIM68, CUEDC2, RRM1, KIF15, NRXN2, VRK1, SEC14L2, SLC14A1, LDOC1
